# Lineage Fibroblasts Defined Factors GSE61486 2

Organism: Mus musculus
Source: Enrichr library RNAseq Automatic GEO Signatures Mouse
Set type: genes differentially expressed between conditions of a GEO RNA-seq study

Up-regulated or higher (250):
9930111J21Rik1, 9930111J21Rik2, Adam17, Adam9, Adamts5, Add3, Agtr1a, Agtrap, Ahdc1, Akirin1, Ampd3, Aplp1, Ar, Arel1, Arhgap20, Arhgap6, Arhgef26, Arhgef37, Atg2b, Atl1, Atp11a, Atp8b1, Atxn7l1, Best3, Bmp6,
Bsdc1, C4b, Ccl2, Ccl7, Ccn5, Cd34, Cd5l, Cdc42bpb, Cdk6, Cdo1, Celf2, Cep170b, Cflar, Ch25h, Chrna7, Clic4, Clmp, Clstn1, Col14a1, Col3a1, Col4a5, Col5a2, Col8a1, Cpsf2, Csf1,
Cttnbp2nl, Dcaf12, Dcaf5, Dcbld2, Dlc1, Dpysl4, Dusp4, Efcab14, Eloa, Emb, Enah, Enpp1, Entpd5, Epas1, Ephb2, Ephx2, Eps15, Exd2, Fads6, Fbn1, Fgl2, Flrt2, Flvcr2, Fmn1, Fmr1nb,
Frzb, Gabre, Galc, Galnt6, Garre1, Gatm, Gm12346, Gm13147, GM20425, Gm2058, Gm2427, Gm5537, Gpc4, Gpr143, Gpr65, Gria4, Gvin1, Gvin2, H2-T23, H2bc4, H3c15, Heg1, Cpd, Icmt, Igfbp3,
Il1rl2, Il6, Irf2bpl, Irs2, Itsn2, Jak1, Kazn, Kidins220, Kif1a, Kitl, Klf3, Klhl13, Klhl29, Kpna6, Lama4, Lamb1, Laptm4a, Lats2, Lgi2, Lingo1, Lonrf2, Lox, Loxl2, Lrp3, Lrrc32,
Ly6a, Ly6k, Lyz2, Macf1, Medag, Mertk, Mfap5, Mfn2, Mfsd6, Mgat4a, Mmp12, Mpdz, Mtf1, Mtor, Myo1c, Naalad2, Naip2, Nek9, Nfatc4, Nhsl3, Nin, Nkain4, Npc2, Npr2, Nrp2,
Ntng2, Numb, Ogn, Pacs2, Pakap, Pals1, Papola, Pcdhgb4, Pcdhgb6, Pcsk5, Pde3b, Pde4b, Pdpn, Pfkl, Pgam1, Pgap6, Pgm2, Pink1, Pira2, Plod2, Plscr2, Pnpla8, Postn, Ppm1a, Ppp2r5c,
Ppt1, Prdm16, Prdm2, Prelp, Prox1, Prrg3, Psd4, Psen1, Ptgfrn, Ptp4a2, Ptprd, Ptprf, Ptprq, Pygo1, Rab10, Rab29, Raph1, Rcan2, Reck, Rere, Rhoj, Rnf149, Rnf182, Rnf20, Rps4l,
Rragc, Rtn4rl2, Rusc2, Samd4b, Sdk1, Sel1l, Serpinb9b, Serpine1, Serpinf1, Spp1, Shank3, Sipa1l1, Gda, Slc2a3, Slc31a2, Slc6a8, Slfn10, Slit2, Snrpn, Snx30, Sparc, Spen, Sptbn1, Strn3, Susd6,
Svep1, Synj2bp, Tbx18, Tln1, Tln2, Tlr4, Tmed10, Tmem37, Tnfsf18, Traf3, Trnp1, Ttc39b, Ttc7b, Ubap2, Vgll3, Wasf2, Wdr81, Wnt5a, Wwp1, Wwtr1, Zdhhc2, Zeb2, Zfhx4, Zfp618, Zfyve26

Down-regulated or lower (250):
Fmnl3, Olfml2b, Mtus2, Aspm, Tacc3, Hmces, Prpf40b, Itga7, Gm6863, Kcnh2, Mapk12, Itfg2, Hpf1, Ccnb1, Rgs10, Pcsk4, Fbxo24, Ltbp1, Pold2, Rpl17, Rpl30, Aif1l, Rcl1, Nudt8, Magohb,
Prc1, Ccdc174, Selenoh, Actr3b, Cnbp, Trim27, Gm15500, Prx, Hmgn1, Gm19680, Rhno1, Rsph9, Tigar, Fndc4, Rpl37a, Myl6, Rps18, Mdp1, Gm4294, Arpc5l, Chst1, Ckap2l, Cgref1, Tnnt2, Gjc1,
Fmo4, Thbs3, Eif3g, Zfp28, Grik5, Smim30, Mgst3, Baiap2, A530084C06RIK, Fgf7, Prmt1, Lig1, Clec2d, Mcm7, Ndufa2, Eno2, Aurka, Emg1, Paox, Grcc10, Nop2, Slc9a5, Fdx2, Nrbf2, Gm6710,
Cdkn1b, Fkbp4, Dusp12, Pidd1, Supt3, Ddx39b, Wdr55, Trim7, Sytl2, 2310061I04Rik, Txnl4a, Gstt3, Cox7c, Zmat2, Rflnb, Nthl1, Rmp24, Ptms, Fam3c, Kif23, Itih4, BC003965, Gsdme, Thyn1, Slitrk5,
Mrpl52, Dtwd1, Cdca7, Mustn1, Rps25, Snrpd2, Nol3, Gtf3a, Mical1, Prr3, Irx5, Pif1, Mrps35, Tada3, Chn2, Naca, Gtpbp6, Mad2l1, Zfp57, Slc29a1, Set, Rad52, Gxylt2, Nufip1, Dok1,
Krr1, Acbd4, Dtymk, Cenpe, Il1rl1, Nek2, Pwwp3a, Pagr1a, Stx11, Zfp637, Foxa2, Tst, Rpl32, Tmpo, Tial1, Gm8226, Ssbp1, Sgsm2, Pgk1-rs7, Akr1c14, Bcl7c, Ppa1, Rerg, Net1, Mboat1,
Kifc1, Spc25, Sra1, Psme1, Shq1, Samd14, Gfer, Nfkbil1, Carmil3, Catip, Smpd5, Gpr85, Kit, Cdkn3, Coxfa4, Rangrf, Tfam, Ano1, Snhg16, Aatf, Sapcd2, Hspb6, Phc1, Rab3b, Lrrc39,
Pkn3, Nenf, Psme2, Phf14, Hspb2, Usp39, Gm11627, Rps23-ps1, Ube2c, Nrn1, Matn2, Antkmt, Mrpl35, Khk, Ddx47, Nadsyn1, Meis3, Tnfaip8l1, Doc2g, Suclg1, Tfap4, Igfbp4, Gm28557, Mims2, Rtkn,
Imp3, Rps15a, Synj2, Macrod2, Snrpd1, Atn1, Mbp, Gcat, Mrpl12, Kif20a, Gm4149, Phb2, Gm12918, mt-Co2, Mrpl19, Creb3l1, Snrpg, Prdm5, Eno3, Cbx3, Mrps16, Cox5b-ps, Slx1b, Gcnt4, Rpl12,
Cenpq, Nsmce4a, Trnt1, Metrn, Csrp2, Zfp821, Abcg4, Gamt, Luc7l, Mcm6, Tgfb1i1, Cd9, Cct7, Rpl37, Mrpl51, St3gal4, Ccdc136, Tpx2, Arhgef25, Ppcdc, Gm10275, Rpl36a, Idh2, Rps23, Eif1ad

Study: GSE61486
